Organism: Homo sapiens
Source: Harmonizome dataset Carcinogenome Chemical Perturbation Carcinogenicity Signatures
Set type: small molecule perturbation
Association: gene-small molecule perturbation associations by differential expression of gene following small molecule perturbation
Measurement: gene expression by L1000 assay

Increased expression (20):
- HLA-DMA (major histocompatibility complex, class II, DM alpha)
- AMDHD2 (amidohydrolase domain containing 2)
- MAMLD1 (mastermind like domain containing 1)
- MLLT11 (MLLT11 transcription factor 7 cofactor)
- GPER1 (G protein-coupled estrogen receptor 1)
- EGF (epidermal growth factor)
- VGLL4 (vestigial like family member 4)
- TXNL4B (thioredoxin like 4B)
- MCM3 (minichromosome maintenance complex component 3)
- GPATCH8 (G-patch domain containing 8)
- PEPD (peptidase D)
- PKN1 (protein kinase N1)
- NFIL3 (nuclear factor, interleukin 3 regulated)
- ALG8 (ALG8 alpha-1,3-glucosyltransferase)
- MAP3K2 (mitogen-activated protein kinase kinase kinase 2)
- PIH1D1 (PIH1 domain containing 1)
- SNX6 (sorting nexin 6)
- TLR4 (toll like receptor 4)
- FIBP (FGF1 intracellular binding protein)
- UCK2 (uridine-cytidine kinase 2)

Decreased expression (28):
- LDHD (lactate dehydrogenase D)
- PLEKHJ1 (pleckstrin homology domain containing J1)
- CD320 (CD320 molecule)
- CCNB2 (cyclin B2)
- DHRS7 (dehydrogenase/reductase 7)
- RFC2 (replication factor C subunit 2)
- ALDH1A1 (aldehyde dehydrogenase 1 family member A1)
- FGFR4 (fibroblast growth factor receptor 4)
- MAPK13 (mitogen-activated protein kinase 13)
- OXA1L (OXA1L mitochondrial inner membrane insertase)
- CASP7 (caspase 7)
- PKIG (cAMP-dependent protein kinase inhibitor gamma)
- DNAJB6 (DnaJ heat shock protein family (Hsp40) member B6)
- RNF167 (ring finger protein 167)
- CRK (CRK proto-oncogene, adaptor protein)
- SNX11 (sorting nexin 11)
- BDH1 (3-hydroxybutyrate dehydrogenase 1)
- LSM5 (LSM5 homolog, U6 small nuclear RNA and mRNA degradation associated)
- USP6NL (USP6 N-terminal like)
- POGLUT1 (protein O-glucosyltransferase 1)
- TMEM248 (transmembrane protein 248)
- CLDN5 (claudin 5)
- SUPV3L1 (Suv3 like RNA helicase)
- THBD (thrombomodulin)
- ST6GALNAC2 (ST6 N-acetylgalactosaminide alpha-2,6-sialyltransferase 2)
- CCDC71 (coiled-coil domain containing 71)
- RHOF (ras homolog family member F, filopodia associated)
- SH2B2 (SH2B adaptor protein 2)

Set: CRCGN008_HEPG2_24H:C01
benzyl-alcohol 39.6 um perturbation at 24 h in HEPG2 (Carcinogenome)
